Organism: Homo sapiens
Source: Enrichr library Sciplex Drug Perturbation Signatures 2025
Set type: genes differentially expressed after treatment with a drug or compound
Resource: https://jaspar.elixir.no/

Up-regulated or higher (500):
ABCC1, ABL1, ACD, ACIN1, ACTN1, ACTN4, ACTR10, ACYP2, ADAM23, ADI1, ADPGK, AEBP2, AFAP1, AFF1, AGFG1, AHI1, AKAP13, AKR1C1, AKR1C2, ALCAM, ALDH1A1, ALDH3B1, ALPK1, ANKMY1, ANKRD11,
ANKRD12, ANKRD26, AOPEP, APTX, ARB2A, AREG, ARFGEF2, ARFIP1, ARHGAP24, ARHGAP35, ARHGAP5, ARPC3, ARRB2, ASAH1, ASXL2, ATF6, ATG7, ATL3, ATP1B1, ATP5F1B, ATP5MC2, ATP6V0A1, ATP6V0D1, ATRAID, ATRX,
ATXN7L1, AUP1, B4GALT5, BAX, BAZ2B, BBS9, BCAS1, BCAS3, BCAT2, BCLAF1, BLVRB, BRWD3, C5, CA12, CACNB4, CAMK2D, CAMSAP2, CAVIN1, CBX5, CCAR1, CCDC92, CCNI, CD63, CD70, CDC42BPB,
CDK13, CDK5RAP2, CDK8, CEBPD, CELF1, CELSR1, CERS6, CFH, CHD9, CHORDC1, CLCN7, CLHC1, CLIP1, CLIP2, CLMN, CLPTM1, CLTA, CLU, CMTM4, CMTM6, CNNM2, CNTN1, COL4A3, COP1, COPB1,
CPNE4, CRADD, CSNK1G2, CTNND1, CTSD, CUEDC1, CXXC1, CYFIP1, CYTH3, DCAF6, DCAF7, DCTN1, DDB2, DENND4C, DFFA, DLG1, DLGAP3, DLGAP4, DNM1L, DNMBP, DPYSL2, DSCAM, DYNC1LI2, EDA2R, EGFR,
EIF3H, EIF3I, EIF4G2, ELF3, ELOF1, EMP3, ENAH, ENOSF1, EPB41, EPB41L1, EPHX1, ERBIN, ERP29, ESYT2, EXOC4, EZR, FAM135A, FAM234A, FHIT, FKRP, FMN1, FMNL2, FNBP1L, FTL, FYCO1,
GABRB3, GALK2, GALNT10, GALNT11, GAPDH, GART, GCLM, GCNT2, GIGYF2, GLIS3, GNAQ, GNS, GOLM2, GOLT1A, GPC6, GPHN, GPR135, GPR39, GPX2, GRB2, GRIN2B, GSK3B, GSTP1, GTF2IRD1, HABP4,
HADHA, HECTD1, HERC4, HEXB, HGD, HMOX1, HNRNPC, HRNR, HSD17B14, HSPB1, HSPD1, HUWE1, ID3, IDH1, IGF2BP3, IMMP2L, INPP4A, IQGAP1, ITFG1, ITPR2, JAK1, KANTR, KARS1, KAT6B, KIAA0232,
KIF21A, KLF13, KLHDC10, KPNA4, KRCC1, KRT81, LAMA4, LAMP2, LAPTM4B, LARP1, LARP4, LARS1, LDAH, LGALS1, LGALS3BP, LHFPL2, LIN7A, LITAF, LMAN2L, LRBA, LRMDA, LTAP1, LTBR, MAP2K1, MAP2K6,
MAP3K13, MAP4, MAP4K5, MAP7, MAPKBP1, MATR3, MBD5, MDM2, MEF2A, MEGF9, METTL15, METTL2B, METTL6, METTL8, MIB1, MICU1, MKLN1, MLEC, MLF2, MLLT3, MLXIP, MRC2, MRPS15, MRTFB, MSI2,
MVP, MYLK, MYO10, MYO15B, MYO9A, MZT2B, N4BP2L2, NAGLU, NAT8, NAXE, NBEAL1, NCOA1, NCOA2, NCOR1, NDUFAF6, NEB, NEDD4L, NEMF, NFAT5, NINL, NLK, NPEPPS, NPRL3, NQO1, NRCAM,
NRIP1, NSF, NSMCE2, NT5C3A, NUDT19, NUP54, OSBPL1A, PACS1, PACSIN2, PALLD, PARD6B, PBX3, PCBP2, PCED1B, PCNX2, PDS5A, PDZD8, PEPD, PFN1, PHACTR2, PHACTR4, PHGDH, PIEZO1, PIR, PKD1L2,
PLCE1, PLD3, POFUT3, POLH, POLR2L, PPARA, PPFIA1, PPP3CA, PPP4R3B, PRDX1, PRKCZ, PRKRIP1, PROC, PRPF40A, PRRC2C, PTBP3, PTGES2, PTGR1, PTMS, PTP4A1, PTPN3, PTPN4, PTPRJ, PTPRM, PUDP,
QTMAN, R3HDM2, RAB10, RAB2A, RAB6A, RARB, RBBP6, RBFOX2, RBFOX3, RBM15, RBM20, RBM47, RETSAT, REV3L, RFX3, RFX7, RGS20, RIC1, RILPL1, RNF213, ROCK1, RPL12, RPL13A, RPL18, RPL19,
RPL30, RPL31, RPL37A, RPL39, RPLP0, RPLP2, RPS13, RPS14, RPS15, RPS19, RPS2, RPS3, RPS4X, RPS5, RPS6, RPS8, RSRC1, RTN3, S100A4, S100A6, SAMD5, SAMD8, SBNO1, SCAF11, SCAMP3,
SCD, SEC31A, SENP1, SERF2, SERTAD2, SFTPA2, SIK3, SIRT2, SKAP2, SKIC3, SLA2, SLC35D2, SLC35E1, SLC38A1, SLC38A10, SLC38A6, SLC3A2, SLC41A2, SLC44A1, SLC6A6, SLC7A11, SLC7A5, SLK, SLTM, SMG6,
SMIM14, SMIM44, SNRPB, SOS1, SOX9, SPIDR, SPPL2A, SPTBN1, SQSTM1, SRBD1, SRGAP2, SRRM2, SSRP1, ST3GAL2, STAT3, STAT6, STK24, STT3B, STX6, STX8, STXBP1, SUCLG2, SUFU, SUGP2, SUPT6H,
SYAP1, SYNE2, SYT1, TANC1, TAOK3, TATDN3, TBC1D4, TBC1D5, TBCA, TC2N, TEX264, THOC2, TIMP1, TKT, TM4SF20, TM7SF3, TM9SF2, TMBIM6, TMEM120B, TMEM192, TMEM267, TNFRSF1A, TNS3, TOB1, TOM1L1,
TPD52, TRAF3, TRIM37, TRIML2, TRIP12, TRPM7, TSPAN4, TXNRD1, UBC, UBE2H, UBQLN1, UBR3, UBR4, UBTF, UGDH, UNC45A, USO1, USP40, USP47, USP8, UST, VAC14, VAT1, VDAC2, VEZT,
VHL, VIM, VPS13C, VPS29, VPS45, VPS53, WASHC3, WIPF2, WNT7B, WWP2, XRN2, YARS1, YBX3, ZBTB1, ZCRB1, ZFAND3, ZFAND5, ZFR, ZNF251, ZNF292, ZNF337, ZNF609, ZNF638, ZNF644, ZNF800

Down-regulated or lower (500):
ZNF704, ZNF346, GSR, FAM107B, LIPH, IRS2, PSD3, FN1, ALDH3A1, SFI1, TESC, RTTN, ANAPC5, MPRIP, HIPK2, IPO7, CARD8, PTPRG, PRKD3, BDP1, FOXO3, RPRD2, COX5B, CUL3, RSPO3,
FANCC, PDIA3, PRPF3, IMMT, MAPK1IP1L, PTBP1, SH3PXD2A, INPP4B, PCSK5, TM4SF4, BAIAP2L1, ORAI2, ADAMTS10, TMSB10, THSD7A, SERPINE1, UNC13A, KIF13B, IGF2BP2, PRKD2, MCM4, LMNA, ZNF518A, SRPK2, TPR,
ADCY8, RFWD3, PDLIM1, DOCK5, UBE2E2, THSD4, SLX4IP, BASP1, LGR4, MYO1E, CCND1, SIPA1L1, NFATC2IP, ARHGAP11B, SSR2, CDC27, SLMAP, TEX10, SLC7A7, USP36, MAP4K3, TPM1, BEND7, CGGBP1, PAQR5,
SMOC1, NRP1, CFAP44, PMEPA1, KIF1B, RRM1, CENPV, MTCL1, TTC19, SNAP25, RASSF9, PIGU, AGR2, PDPR, CUL1, HSPA4, MSH3, PLAUR, MIA3, TNRC6B, NSD3, ZNF277, PON2, KIFC3, MACROD2,
MAML3, ZNF207, ANK3, WDR33, HDGF, GPATCH8, MYDGF, PDE1C, SMAD3, RERE, MUC5AC, DAPK1, HSP90B1, KIF18B, SLC38A2, CALR, RAB33B, PLA2G4A, RHPN2, PRPF6, CSTPP1, HNRNPL, ITFG2, DCDC2, PM20D1,
PDXK, MYH9, BCL2L1, GNPDA1, PCDH9, NUP107, CCDC88A, TMSB4X, ZBTB20, DKK1, NDUFAF2, ANKRD13C, PHLPP2, SKIL, TCF7L2, STXBP5, UTRN, CEACAM6, TASP1, LETMD1, ABR, ANKRD28, MBTD1, SPTLC2, FUBP1,
ABCC3, DENR, PDE10A, SMURF1, CEMIP2, NUP155, OSGIN2, E2F3, NR1D2, RANBP10, TCF25, CCNY, PDIA4, SVIL, TOMM70, ELOVL6, PPP1R13B, YME1L1, B4GALT4, ELF2, PARD3, WWTR1, EDN1, ZNFX1, FAT1,
LRP1B, FKBP5, KIF3C, PHIP, FLNA, SLC25A2, CTDSPL2, SBF2, SLC16A3, PRR14L, ZNF367, IGFBP4, NSD2, ITGA6, SCARB2, UBXN7, PIAS1, KPNB1, RNF149, KNL1, MAPK1, ENO1, LUC7L3, RBM39, ANXA4,
LARP4B, POGZ, PLEKHA5, TP63, PPP2R5C, ASPM, MYO9B, COA1, DHX57, HMGCS1, ACBD3, XPO7, DENND5B, DHDDS, XIAP, SNX5, PRC1, DCBLD2, EFNA5, PPIB, RNASE1, ZRANB3, CRIM1, PDE4B, CTDSPL,
MAPK6, ATAD5, BLM, CNKSR3, RICTOR, DCTN4, RPN2, CNOT10, AGPAT3, AKT3, SATB2, GOLPH3L, ASXL1, NCOA3, TPM3, RHOT1, MTUS1, SUZ12, DENND1A, ASPH, SSH2, ATE1, TBC1D8, NECTIN2, ARHGAP26,
NPC1, TCF12, PDE4D, CPLANE1, SMAD2, PLCB1, EML4, PSMD1, TBX18, NFIA, EIF3A, PA2G4, CACNA1D, SREBF2, TGM2, YWHAZ, DNAJC11, IPO9, PDLIM5, KYNU, PRKDC, FOSL1, ACACA, GRAMD1A, RBM6,
CRK, YIPF5, VCAN, DENND5A, PARPBP, ERC2, NOSTRIN, TAF15, DNAH14, TMEM245, DIS3L2, NEIL3, MARCKS, ICE2, IGSF11, PUS7, FUS, INF2, CDC42BPA, AUTS2, STX5, XRCC5, HACD2, SELENOS, CP,
PLCB4, MAP4K4, CCT4, ARID4B, ARHGEF28, MIS18BP1, NUP214, CLDN2, DEK, GPRC5A, CEBPZ, SGCD, DNAJA1, TBC1D22A, TM4SF1, ITGAV, SLC12A2, DDX46, WWC1, NHS, ROCK2, MCM10, WDFY3, LCLAT1, FILIP1,
ITGB1, XPR1, CEP112, WDPCP, USP9X, SIPA1L3, CCDC6, ETFA, EXT1, USP34, GMPS, BMPR2, HIP1, ITGB5, NUP160, TNRC18, ATP2B1, PPARG, FNDC3B, GPRIN3, TOP2A, ANXA2, SMYD3, MORC4, TPM4,
ST6GAL2, RIN2, MED13L, APBB2, HAUS6, BLTP2, LTBP1, SPTAN1, KCMF1, PPP1R9A, RBPMS, PSME4, SRGAP1, SLC23A1, SENP6, TNFSF15, LIN28B, CYP24A1, TPX2, PRKCSH, RAP1GAP2, GPCPD1, RBMS2, BAZ1B, RNF145,
WWP1, NHSL1, ITPRID2, OPA3, CHEK2, MUC5B, TENT2, LARGE1, SNX29, TMOD3, SLC22A3, ABCC2, CCDC57, FAF2, SRSF4, SHANK2, STK32B, ACTG1, WDR73, RPS6KA3, SND1, ZMYND8, TFPI, PICALM, TMCC1,
EBF1, CLASRP, RALGAPA1, AKAP12, PDK4, FANCA, FBXL20, ADGRG6, UTP6, PPM1G, SERINC5, SPOPL, TBL1X, BICC1, SLC35F3, PHYKPL, SEPTIN6, PARVA, NTRK3, IQGAP2, CNTNAP3B, ZNRF3, LRP10, FCGBP, SLC20A2,
MPHOSPH9, MYO19, PHLDB2, NCOR2, SEMA3C, MAP3K20, NTN4, CNKSR2, XPO1, TANGO6, UBASH3B, PRKCE, PTPN12, RBM33, MRE11, METTL16, PCNX4, SH3D19, PHKA2, GRAMD1B, ANLN, MAP3K14, BAMBI, CHRNA5, CCDC91,
DIP2C, PDE3A, SEL1L3, BRIP1, FAF1, HNRNPM, KRT8, DUSP16, MYADM, HERC2, TGOLN2, MGA, KRT18, NF1, CD44, PPP2R5E, CENPF, RAP1B, ZSWIM6, RPL37, BRCA1, MASTL, ITGA3, ECT2, RHOBTB1,
IGFBP3, LPGAT1, KANK1, ATAD2B, PRR12, MDFIC, FBXO17, EVA1C, OSBPL10, VMP1, PITPNC1, LDLRAD3, TRA2A, TRAP1, NPAS2, MCU, CPLX2, NRG1, RALY, GLG1, PRR11, FERMT1, NFE2L2, FANCI, DUSP4

Gene set: A549 PELITINIB 10UM 24H
